Gene list: NCOA3 KD MOUSE GSE50017 CREEDSID GENE 1711
Species: Mus musculus
Database: Enrichr library TF Perturbations Followed by Expression
Study: GSE50017
Set type: genes differentially expressed after knockdown, knockout, mutation or overexpression of the named gene
Resource: http://www.ncbi.nlm.nih.gov/geo/

Up-regulated or higher (150):
- Abcb6 (ATP-binding cassette, sub-family B member 6)
- Abo (ABO, alpha 1-3-N-acetylgalactosaminyltransferase and alpha 1-3-galactosyltransferase)
- Adgrl2 (adhesion G protein-coupled receptor L2)
- Ahnak (AHNAK nucleoprotein)
- Ahnak2 (AHNAK nucleoprotein 2)
- Aldh5a1 (aldhehyde dehydrogenase family 5, subfamily A1)
- Amotl2 (angiomotin-like 2)
- Ap3b2 (adaptor-related protein complex 3, beta 2 subunit)
- Aplnr (apelin receptor)
- Ar (androgen receptor)
- Arhgap8 (Rho GTPase activating protein 8)
- Arhgdib (Rho, GDP dissociation inhibitor beta)
- Ascl2 (achaete-scute family bHLH transcription factor 2)
- Atp5pb (ATP synthase peripheral stalk-membrane subunit b)
- Bach1 (BTB and CNC homology 1, basic leucine zipper transcription factor 1)
- Bag3 (BCL2-associated athanogene 3)
- Bcar3 (breast cancer anti-estrogen resistance 3)
- C2cd4a (C2 calcium-dependent domain containing 4A)
- Cachd1 (cache domain containing 1)
- Cacna1i (calcium channel, voltage-dependent, alpha 1I subunit)
- Cacnb3 (calcium channel, voltage-dependent, beta 3 subunit)
- Cbr3 (carbonyl reductase 3)
- Cda (cytidine deaminase)
- Cdh9 (cadherin 9)
- Cldn1 (claudin 1)
- Cobll1 (Cobl-like 1)
- Cpeb2 (cytoplasmic polyadenylation element binding protein 2)
- Crtc3 (CREB regulated transcription coactivator 3)
- Ddit4 (DNA-damage-inducible transcript 4)
- Dgka (diacylglycerol kinase, alpha)
- Dsp (desmoplakin)
- Elmo1 (engulfment and cell motility 1)
- Enpp2 (ectonucleotide pyrophosphatase/phosphodiesterase 2)
- Eomes (eomesodermin)
- F2rl3 (F2R like thrombin or trypsin receptor 3)
- Fate1 (fetal and adult testis expressed 1)
- Fetub (fetuin beta)
- Fgf5 (fibroblast growth factor 5)
- Ficd (FIC domain containing)
- Fmn1 (formin 1)
- Furin (furin, paired basic amino acid cleaving enzyme)
- Glrx (glutaredoxin)
- Gna15 (guanine nucleotide binding protein, alpha 15)
- Gpr6 (G protein-coupled receptor 6)
- Gpx2 (glutathione peroxidase 2)
- Gpx6 (glutathione peroxidase 6)
- Grtp1 (GH regulated TBC protein 1)
- Habp4 (hyaluronic acid binding protein 4)
- Hes6 (hairy and enhancer of split 6)
- Hip1 (huntingtin interacting protein 1)
- Hipk3 (homeodomain interacting protein kinase 3)
- Hmgcll1 (3-hydroxymethyl-3-methylglutaryl-Coenzyme A lyase-like 1)
- Ifna16 (interferon alpha 16)
- Igdcc4 (immunoglobulin superfamily, DCC subclass, member 4)
- Il17rd (interleukin 17 receptor D)
- Irf1 (interferon regulatory factor 1)
- Irgm1 (immunity-related GTPase family M member 1)
- Jade3 (jade family PHD finger 3)
- Kcng3 (potassium voltage-gated channel, subfamily G, member 3)
- Kcnh3 (potassium voltage-gated channel, subfamily H (eag-related), member 3)
- Kcnj2 (potassium inwardly-rectifying channel, subfamily J, member 2)
- Klk15 (kallikrein related-peptidase 15)
- Krt17 (keratin 17)
- Krtap10-10 (keratin associated protein 10-10)
- Lamc2 (laminin, gamma 2)
- Lce3b (late cornified envelope 3B)
- Lef1 (lymphoid enhancer binding factor 1)
- Lgals3bp (lectin, galactoside-binding, soluble, 3 binding protein)
- Liph (lipase H)
- Lpin1 (lipin 1)
- Lrp8 (low density lipoprotein receptor-related protein 8, apolipoprotein e receptor)
- Lrrc55 (leucine rich repeat containing 55)
- Lzic (leucine zipper and CTNNBIP1 domain containing)
- Meak7 (MTOR associated protein, eak-7 homolog)
- Mir187 (microRNA 187)
- Mir218-2 (microRNA 218-2)
- Mir410 (microRNA 410)
- Mir449a (microRNA 449a)
- Mlkl (mixed lineage kinase domain-like)
- Mmp2 (matrix metallopeptidase 2)
- Mmp20 (matrix metallopeptidase 20 (enamelysin))
- Msln (mesothelin)
- Myadml2 (myeloid-associated differentiation marker-like 2)
- Myct1 (myc target 1)
- Naaa (N-acylethanolamine acid amidase)
- Naprt (nicotinate phosphoribosyltransferase)
- Nek7 (NIMA (never in mitosis gene a)-related expressed kinase 7)
- Neu4 (sialidase 4)
- Nqo1 (NAD(P)H dehydrogenase, quinone 1)
- Nxpe3 (neurexophilin and PC-esterase domain family, member 3)
- Parp12 (poly (ADP-ribose) polymerase family, member 12)
- Pcdhb1 (protocadherin beta 1)
- Pde1b (phosphodiesterase 1B, Ca2+-calmodulin dependent)
- Pde2a (phosphodiesterase 2A, cGMP-stimulated)
- Pdzd2 (PDZ domain containing 2)
- Pfkm (phosphofructokinase, muscle)
- Pgbd1 (piggyBac transposable element derived 1)
- Pla2g7 (phospholipase A2, group VII (platelet-activating factor acetylhydrolase, plasma))
- Plaur (plasminogen activator, urokinase receptor)
- Plet1 (placenta expressed transcript 1)
- Plin2 (perilipin 2)
- Pnpla2 (patatin-like phospholipase domain containing 2)
- Rbp7 (retinol binding protein 7, cellular)
- Polr2k (polymerase (RNA) II (DNA directed) polypeptide K)
- Pou3f1 (POU domain, class 3, transcription factor 1)
- Ppp2r2c (protein phosphatase 2, regulatory subunit B, gamma)
- Prss8 (serine protease 8 (prostasin))
- Psme2 (proteasome (prosome, macropain) activator subunit 2 (PA28 beta))
- Ptgr3 (prostaglandin reductase 3)
- Ptpn13 (protein tyrosine phosphatase, non-receptor type 13)
- Ptpn14 (protein tyrosine phosphatase, non-receptor type 14)
- Ptprn (protein tyrosine phosphatase receptor type N)
- Ptx4 (pentraxin 4)
- Rasgrp3 (RAS, guanyl releasing protein 3)
- Rassf3 (Ras association (RalGDS/AF-6) domain family member 3)
- Zfp36 (zinc finger protein 36)
- S1pr4 (sphingosine-1-phosphate receptor 4)
- Satb1 (special AT-rich sequence binding protein 1)
- Sdc4 (syndecan 4)
- Sec23b (SEC23 homolog B, COPII coat complex component)
- Serinc5 (serine incorporator 5)
- Sh3rf2 (SH3 domain containing ring finger 2)
- Sirpa (signal-regulatory protein alpha)
- Six1 (sine oculis-related homeobox 1)
- Slc16a12 (solute carrier family 16 (monocarboxylic acid transporters), member 12)
- Slc27a2 (solute carrier family 27 (fatty acid transporter), member 2)
- Slc40a1 (solute carrier family 40 (iron-regulated transporter), member 1)
- Slc4a11 (solute carrier family 4, sodium bicarbonate transporter-like, member 11)
- Slc5a5 (solute carrier family 5 (sodium iodide symporter), member 5)
- Slc6a9 (solute carrier family 6 (neurotransmitter transporter, glycine), member 9)
- Snord53 (small nucleolar RNA, C/D box 53)
- Spi1 (Spi-1 proto-oncogene)
- Ssbp2 (single-stranded DNA binding protein 2)
- Ssbp3 (single-stranded DNA binding protein 3)
- Stk32a (serine/threonine kinase 32A)
- Tap1 (transporter 1, ATP-binding cassette, sub-family B (MDR/TAP))
- Tdrd1 (tudor domain containing 1)
- Tek (TEK receptor tyrosine kinase)
- Tmbim1 (transmembrane BAX inhibitor motif containing 1)
- Tmem43 (transmembrane protein 43)
- Tnfrsf1a (tumor necrosis factor receptor superfamily, member 1a)
- Tns4 (tensin 4)
- Trafd1 (TRAF type zinc finger domain containing 1)
- Trpm2 (transient receptor potential cation channel, subfamily M, member 2)
- Tspan5 (tetraspanin 5)
- Ttc12 (tetratricopeptide repeat domain 12)
- Txnip (thioredoxin interacting protein)
- Vrtn (vertebrae development associated)
- Vwa5a (von Willebrand factor A domain containing 5A)
- Zyg11a (zyg-11 family member A, cell cycle regulator)

Down-regulated or lower (320):
Rab6b, Cd37, Ticrr, Lclat1, Myl7, Commd10, Tstd3, Scn3a, Apobec2, Usp51, Acp6, Pax8, Zfp2, Prdm14, Coq3, Adgre5, Samd9l, Sp110, Tmprss11d, Msrb1, Cert1, Frmd4a, Ift74, Ganc, Adap1,
Ntn1, Osbpl8, Utp3, Cyyr1, Kif18a, Tspan6, Dusp21, Actn3, Pcsk1n, Mir380, Gabbr1, Nnat, Cenpl, Mypn, Thbs1, Crygd, Rac1, Esrrb, Hoxc12, Anapc5, Tenm4, Parm1, Kit, Cep43, Prkch,
Plac8, Hsd17b4, Clgn, Myd88, Larp7, Dnajc6, Skap2, Abitram, Cnpy1, Nr5a2, Chmp3, Mc5r, Vegfa, Actc1, Bex3, Manba, Chst10, Dcp2, Lrrc15, Rsph4a, Slc25a20, Gnat1, Aqp3, Rnf39, Cybb,
Hap1, Fancm, Ddc, Med21, Slc36a1, Arl15, Dpp4, Crct1, Chmp1b, Wdr44, Gca, Armcx1, Ube2q2, Tet2, Tpm2, Sirt1, Ldoc1, Ubtd2, Vat1, Cyp7b1, Csn3, Islr2, Eef1akmt2, Accsl, Mcc,
Senp3, Napsa, Igsf21, Tmem64, Idh3b, Dr1, Pwwp3b, Sprr1a, Spats1, Mgat4c, Tgfbi, Cirsr, Sfrp1, Tmprss12, Hal, Snord61, Cobl, Rragd, Lonrf2, Tagln, Krr1, Pef1, Mgrn1, Lrrc34, Sycp3,
Myrf, Catip, Mras, Crisp1, Mical1, Rps6ka3, Brox, Ppm1f, Trmt13, Scn3b, Nkain4, Rmdn2, Ggps1, Arhgef26, Itprid2, Phf6, Efhd1, Dnajc8, Cntfr, Pla2g4e, Myl9, Rnd3, Insyn2b, Zcchc10, Rad1,
Dner, Edn1, Tnfsf13, Plce1, Septin1, Dbt, C2cd5, Mobp, Vnn1, Nt5e, Etfrf1, Rragb, Inhbb, Ak4, Oaz2, Tmem106a, Cbx3, Ccne2, Poli, Gsta3, Pmp22, Mfsd12, Eif2ak1, Cnn1, Slc6a1,
Eid1, Dimt1, Vps4a, Gria3, Ppbp, Prnd, F3, Sult6b1, Vps54, Coro2b, Gpalpp1, Ankrd45, Anxa10, Arpc5, Rbmx, Zc3h12a, Wdr47, Sgcz, Tle5, Acta1, Ranbp6, Kdelr3, Ptpn4, Gpr137b, Gpr21,
Nr0b1, Hhip, Ap3m1, Galnt4, Coq7, Ephx3, Cav1, Magt1, Ppp4r2, Scmh1, Timp3, Smyd1, Gjb4, Efemp1, Ak2, Vsnl1, Aoah, Pdk1, Tgds, Calcoco2, Glod5, Prmt8, Itga9, Mylpf, Aard,
Cggbp1, Slc52a3, Rras, Trps1, Kat2b, Ufc1, Upp1, Lonrf1, Rac3, Fancd2, Plekhh1, Tgfb2, Ccdc125, Tspan2, Klf4, Krtdap, Fabp3, Ccdc127, St8sia6, Tbx3, Ptprz1, Thoc2, Krt19, Fzd5, Pepf,
Nme4, Itga1, Cdc42ep3, Mx2, Stmn3, Zng1, Lix1, Necab1, Phf19, Ncoa3, Polb, Fam171b, Mob4, Kbtbd7, St8sia1, Slc47a1, Galnt14, Bche, Ddx47, Trip13, Stat4, Ccdc15, Shisa7, Zic2, Porcn,
Gli2, Rab27a, Nuak1, Mrps25, Mir466, Ppp1r21, Rpl22l1, Sgk2, Klf12, Atxn3, Pakap, Ripk3, Samm50, A2m, Tgfb1i1, Gpr83, Slc39a11, Plau, Ccdc3, Il15, Tc2n, Slc36a4, Acta2, Alg10, Adgra2,
Rbbp6, Dcbld1, Slc15a1, Ppp6c, Nabp1, Crip2, Ceacam1, Fkbp10, Mep1b, Jam2, Ninl, Muc3a, Tgm2, Sfxn3, Scarb2, Prelid2, Tsr2, Ccnd2, P4ha3, Pramel12
